# CPC009 HEPG2 6H-BRD-K61981833-10.0

Organism: Homo sapiens
Source: Enrichr library LINCS L1000 Chem Pert
Set type: genes differentially expressed after treatment with a drug or compound
Resource: https://clue.io/

Up-regulated or higher (39):
ABI2, ACTN1, ADH5, ARAP2, ARHGAP35, ARID4B, ASRGL1, ATP2B1, ATP2C1, BAHCC1, BMP7, CACNG4, CARMIL1, CEP76, CHD3, CHERP, DKK3, DSP, DYNLT3, ELK4, FAM149B1, FGF5, FRMPD1, GATA3, GPR137,
IKBKB, IKBKE, IL13RA1, KIF5C, KLHL26, NR0B1, NR0B2, PAX4, PLCE1, SLC5A6, TALDO1, TANC2, UTP14A, WASHC3

Down-regulated or lower (29):
CA12 DOCK9 IDH2 CCNB1 NAV2 CCL5 GATA2 LDLRAP1 DDX19A HFE EPAS1 CENPC H2BC8 KRT5 ITGA4 NREP CEP104 BSPRY DSG2 ABR BCAT2 RTRAF EVPL EFCAB11 DGKD
ARHGAP25 ZNF821 EML3 GOLGA2
